phenol 996 human GSE6907 sample 3528
Homo sapiens, Enrichr library Drug Perturbations from GEO

Study: GSE6907
Set type: genes differentially expressed after treatment with a drug or compound
Resource: http://www.ncbi.nlm.nih.gov/geo/

Up-regulated or higher (336):
A1CF, AARS1, ACO2, ACOX1, ACTA2, ACTB, ACVR1, AGPS, AGT, AHCY, AIMP2, ANXA2, AP1G1, AP2S1, APOB, APOC3, ARHGAP1, ASPSCR1, ATF2, ATG3, ATP1B1, ATP6V1E1, AUP1, B2M, BAG6,
BAMBI, BCL3, BCL6, BHLHE40, BRD2, C1QBP, C3, C4A, CARS1, CCN2, CCNL1, CCT4, CCT7, CCT8, CD99, CDC20, CDC27, CDK5RAP3, CFAP20, CFL1, CLDN1, COMT, COPS2, COPS3, CORO1C,
COX4I1, CPB2, CSNK1A1, CSNK1D, CSNK2A1, CSNK2A2, CSTF3, CTCF, CTSA, CTSB, CTSH, CXADR, CYB5R3, DDX1, DDX39A, DDX39B, DHRS2, DIABLO, DLC1, DNAJA2, DNAJB9, DRG1, DUSP1, DYRK1A, ECHS1,
EEF1D, EEF2, EFNA1, EGR1, EIF3CL, EIF3D, EIF3E, EIF3F, EIF3H, EIF4B, ELAVL1, ELL2, ELP1, ENC1, ENPP1, EPAS1, EPHX1, EPS8, ERGIC3, ETNPPL, F5, FAS, FNTA, FOXO3, FST,
FTH1, FURIN, GADD45A, GADD45B, GCLM, GDI2, GLUD2, GMNN, GPX3, GRB2, GTF3A, HADHA, HAT1, HBP1, HEY1, HIF1A, HLA-B, HMOX1, HP, HPD, HSP90AA1, HSPA4L, HSPH1, ICAM1, ID1,
ID2, ID3, IDH2, IER3, IFNGR1, IFNGR2, IGBP1, IGF2, IGFBP1, IKZF5, IL17RB, IMPDH2, ING3, INPP5A, ISYNA1, ITM2B, JAG1, JAK1, JUNB, KARS1, KIF5B, KLF10, KLF3, KLF6, LAMP1,
LDLR, LGR5, MACROH2A1, MAPK1, MAPRE2, MCM2, MDH1, MDH2, MICU1, MIF, MLH1, MRPL3, MTCH1, MTF2, MTIF2, MTX2, MYC, NDUFV1, NEU1, NFE2L2, NFKBIA, NFYA, NME1-NME2, NMT1, NOP53,
NPC2, NR1D1, ODC1, ORC4, ORM1, OXA1L, P4HB, PARK7, PCK1, PCNA, PELI1, PER2, PERP, PHB2, PHC2, PIM1, PKM, PLEKHA1, PLIN2, PLPP3, PNO1, POLR1D, PPARG, PPIF, PPM1D,
PPP2R2A, PRDX2, PSMB2, PSMB3, PSMG2, PTBP3, PTGES3, PTPN3, PTPRH, PTTG1, PUM1, QARS, RAB14, RAB22A, RAB8A, RAE1, RAPGEF2, RARS1, RBM39, RCAN1, RCL1, REPS2, RHOB, RNASET2, RNF13,
RNPS1, RPL10A, RPL11, RPL12, RPL13, RPL14, RPL18, RPL22, RPL23A, RPL27, RPL27A, RPL28, RPL29, RPL30, RPL35, RPL36, RPL36A, RPL39, RPL4, RPL8, RPL9, RPN2, RPS12, RPS13, RPS16,
RPS17, RPS18, RPS19, RPS25, RPS27, RPS27A, RPS29, RPS3, RPS5, RPS8, RPS9, RRAGC, RRM2, SARS1, SCAMP2, SEC23A, SELENOP, SEPTIN9, SERINC3, SERPINA3, SERPINE1, SH3BP4, SIK1, SINHCAF, SLC38A2,
SLC3A2, SLC7A5, SMAD1, SMAD7, SNHG17, SNHG32, SOD1, SPINK1, SPP1, SQSTM1, SRP72, SSR4, SSUH2, STAU1, STK24, TALDO1, TBPL1, TCFL5, TERF2, TFRC, TGFBI, TIMP3, TLE1, TMED10, TNFAIP3,
TNFRSF1A, TNS3, TOP1, TP53I3, TPM4, TPX2, TRIB1, TRIP12, TUBG1, TUFT1, TXNIP, TXNL1, TXNRD1, TYMS, UBA1, UBE2C, UBE2D3, UBE2H, UBE2I, UBE2Q1, UCK2, USP11, USP14, USP3, VAPA,
VDAC1, VIL1, VRK2, VTN, XPO1, XRCC6, YAP1, YTHDC1, ZFAND5, ZNF274, ZWINT

Down-regulated or lower (264):
A2M, ABCC6, ACOT2, AFP, AHSG, AKR1B1, AKR1B10, AKR1C1, AKR1C2, AKR1C3, ALB, ALDH18A1, ALDH3A2, AMBP, ANG, ANP32A, APOA1, APOA2, APOE, APOH, APOM, ARF4, ARPC5, ATF4, ATP1B3,
ATP5F1A, ATP5MC3, ATP5MF, ATP5MJ, ATP6V1G1, BANF1, BCL2L1, BIRC2, BLCAP, CALU, CANX, CD63, CEBPA, CEBPB, CERS2, CHCHD2, CIDEB, CIRBP, CKS2, CLIC1, COASY, COX7A2, CRYZ, CST3, CSTB,
CYCS, CYP1A1, DAD1, DBI, DDX17, DDX3X, DDX5, DEPP1, DHCR24, DHCR7, DLK1, DPM1, DSTN, DYNLL1, DYNLT1, EBP, EEF1A1, EEF1B2, EEF1E1, EIF1, EIF4A1, EIF4EBP1, EIF5, ENO1, ERLIN1,
ETF1, FABP1, FAU, FDFT1, FGFR3, FGG, FKBP2, GCSHP5, GJB1, GMFB, GNG5, GPC3, GPX1, GPX2, GSN, GSTA1, GTF3C2, H1-0, H2AC18, H3-3B, H3P6, HEXIM1, HMGCS1, HNRNPA2B1, HNRNPA3,
HNRNPAB, HNRNPM, HOXD1, HSP90B1, HSPA1B, HSPA8, HSPE1, HYAL1, HYOU1, IARS1, IDH1, IDI1, ITIH2, ITIH3, KRT18, KRT8, LAMTOR5, LDHA, LIPA, LITAF, LSM7, LSS, MANF, MAP1LC3B, MAPK6,
MARCKS, MARCKSL1, MCL1, MED13, MGAT2, MGST2, MORF4L1, MORF4L2, MPC1, MPST, MRPL49, MRPS12, MSMO1, MSRB1, MT1H, MT1X, MT2A, MYL12B, MYL6, NARS1, NDUFA1, NDUFB3, NDUFB4, NDUFB8, NDUFC2,
NFIL3, NQO1, NR0B2, NR2F6, NUCLEOLIN, NUTF2, OAZ1, ORAI3, PABPC1, PABPC3, PCBD1, PCBP1, PCK2, PCNP, PDHB, PDIA6, PEBP1, PGC, PPIA, PPIB, PPP1R3C, PPP2CB, PRDX1, PRMT5, PRR13,
PSAT1, PSMA5, PSMB5, RAB5IF, RBM4, RBP4, REPIN1, RNASE4, ROCK2, RPL17, RPL36AL, RPL37, RPL37A, RPL41, RPL7, RPS14, RPS26, RPS27L, RPS6, RPS7, RRAGA, S100P, SAA4, SAP18, SC5D,
SCAND1, SCD, SDF2L1, SEC61A1, SEC61B, SEC61G, SEPHS2, SERPINA1, SERPINA6, SERPINC1, SET, SFN, SHMT2, SLC17A2, SLC25A3, SLC25A5, SLC31A1, SLC5A3, SNRPD3, SNRPF, SNRPG, SOX9, SQLE, SRP19, SRSF1,
SRSF5, SRSF6, SRSF9, SS18L2, SSR1, SSR2, STEAP1, SUMO1, TAF7, TAF9, TARDBP, TAX1BP3, TF, TIMM13, TIMM17A, TIMM8B, TMED9, TMEM50B, TMSB10, TOB1, TPD52L2, TRA2B, TRIB3, TST, TTR,
TUBB4B, TXNL4A, UBB, UGDH, UQCRFS1, UQCRQ, USO1, USP7, VAMP3, VCP, VPS26A, WARS1, YWHAB, ZNF207
